CPC013 HA1E 6H-BRD-K93215584-10.0
Homo sapiens, Enrichr library LINCS L1000 Chem Pert

Set type: genes differentially expressed after treatment with a drug or compound
Resource: https://clue.io/

Up-regulated or higher (76):
TAOK1 IL17RC LAMP2 MSX1 CAPRIN1 LARP7 DTL CTF1 VEGFA IL16 PKLR WSB2 PRNP TADA3 NAP1L1 TAF6 HSPG2 HUNK SCYL3 BMP3 XIST NRF1 ITGBL1 PPFIBP1 ZNF329
REEP4 KAZN POLR2I XK NRTN ATP6V0E1 KIAA0040 PPP1R14B PTK2B EPS15 NRSN2 PPM1H WNT7A MACO1 LSM14A ITPK1 DTNA PLPBP MVB12B KAT8 NR4A2 MAGOHB NCR1 SLCO5A1 INVS
PTMA OAT TM4SF1 DPF2 NR0B1 NR0B2 NEMP1 PPP1CA QKI COCH CCKBR ARHGEF10 ZFAND5 ACTL7A ANO10 BAG3 MS4A12 RNF34 KDM4C INTS9 KCNMA1 INHBE ALOX5AP ADRA1A WFDC8
EHD2

Down-regulated or lower (57):
ACACA, ACACB, ACTB, ADCY2, ADSL, AP1M2, APOC4, APPBP2, AQP1, ARHGAP15, ARID5B, ASGR2, ATF7IP, ATP2C1, CABP1, CACNB1, CAMK1G, CCHCR1, CCL18, CCNH, CEP83, CHD7, CHI3L1, CIB2, CLDN3,
CLDN7, CPNE6, CYP2A7, DHRS2, DLK2, DYNLL1, EML3, EVA1B, EXT2, F11R, FAM120A, FAM222B, FEV, GATA3, GHITM, HCG4, HFE, HLA-DMA, IHH, IL13RA1, LINC01565, NALF2, NOP14-AS1, PLPP1, QTMAN,
TIMELESS, UBE3C, YJU2, ZNF79, ZNF91, ZNHIT2, ZNHIT6
